# LZTR1

Organism: Homo sapiens
Source: CM4AI KOLF21J CRISPRi Gene Perturbation Atlas, Harmonizome

Up-regulated genes (227):
ABTB3 ACR ADGRA1 AKAP7 ALAS2 ALDH8A1 ALG12 ALG2 ANKRD18B APOA2 ASIC3 ATP5IF1 AWAT1 BDKRB2 BEST3 BFSP2 BNIP1 C1orf185 C3orf80 C9orf50 CAMTA1 CAPN8 CASP4 CASTOR1 CBY2
CCDC14 CCDC92 CCNI2 CDC42BPB CDH17 CDIPT CELA1 CH25H CHIT1 CIROZ CLDN5 CLNK CLPP CNOT3 COG1 COLGALT1 COMMD6 CRYBA1 CRYBB3 CSF1R CSF2RB CTSA CWC15 CXorf49C CXXC5
CYP4F12 DDX39A DMRTC1B DNAAF1 DRC7 DUXB DYRK2 EBI3 EGR2 EIF2B1 EMC10 ERICH6B EVI2A FAM25A FATE1 FGB FGF17 FGFR4 FNDC8 FOXD1 FPR2 GABPB2 GAS2L2 GBX1 GHITM
GJD2 GLOD5 GLYCTK GOLGA8K GPR132 GPR85 GPRC5D GRPR GSDMC GSTO2 H1-2 H1-8 H2BK1 HBZ HRG HSPA1L HTR6 HTRA4 IFITM5 IL10RA IMPG2 INHBC INSYN1 ISL1 ITGB2
JCHAIN KCNJ1 KCNJ9 KCNN4 KHDC3L KLK12 KRTAP5-9 L3MBTL4 LIMS3 LIPC LMX1A LOC107986837 LRRC43 LSM7 LY6K LYPD5 MAGOH MANEA MAP3K19 MAS1 MCHR1 MED15 METTL23 MFAP4 MFSD2A
MICOS10 MLC1 MPPED1 MS4A6E MUC17 MYEOV NAIP NDUFAF8 NDUFS5 NPAS4 NPBWR1 NPC1L1 NRIP1 NTSR2 NUDT1 ODAD1 OR10A2 OR4C46 OR6F1 OR8H1 OSR2 OTOA P2RX2 PAGE2B PCDHA3
PCDHGA4 PDE6C PEX1 PITX2 PITX3 PLD6 PNMA6A PNPLA7 POFUT4 POPDC3 PPP1R10 PRSS50 PTCRA PTTG2 PVRIG QRFP RAB40B RAD23A RBMXL3 RCAN1 RFPL3 RGPD4 RIIAD1 RIMBP2 RIN2
RPL23 RPL28 RPL41 RPL5 RPLP1 RSAD1 S100G SARNP SBSN SEM1 SERPINB7 SHCBP1L SLC32A1 SLC35A2 SLC9A3 SMCO1 SMPD2 SPDYE2B SPINK14 SPMAP2L SSBP1 TAB1 TACSTD2 TCEAL8 TENT5D
TEX26 TFEC TGM3 TMEM176B TMPRSS11A TMPRSS3 TMPRSS4 TNFRSF12A TNIP3 TRARG1 TSHZ1 TTR UBXN10 UCP3 USP26 VSTM2A VTCN1 VXN WDR64 WFDC9 WHRN ZBED6 ZBTB7A ZNF100 ZNF503
ZNF594 ZSCAN31
